# Imatinib-150 mg/kg in Water-Rat-Liver-5d

Organism: Rattus norvegicus
Source: Enrichr library DrugMatrix
Set type: genes differentially expressed in rat or human cells and tissues after a compound
Resource: https://ntp.niehs.nih.gov/drugmatrix/

Up-regulated or higher (291):
Secisbp2l Upb1 Bhlhe40 Stat1 Id2 Ugdh Cyp4f6 Tsku Pkdcc Crot Ccl6 Tuba1b Lypla2 Tmed9 Slc38a3 Tmem97 Abcb11 C4bpb Itih3 Slc25a10 Uso1 Stard7 Pdia4 Sod1 Lyve1
C17h6orf62-ps1 Ceacam1 Mgat3 Adh4 Rps8 Pdk2 Popdc2 Akr7a3 Psmd11 Psma1 Clec4f Csad Gucy1b2 Gstt3 Insig2 Gckr Hsd17b6 Olr59 Litaf Ndufa3 Ets2 Cfl1 Acly P4hb Tmed2
Icam1 Anp32a Wbp2 F5 Arf4 Gstm1 Cyp2e1 Glul Esd Gjb1 Ube2b Cbs Adh1c Pnrc1 Furin Ndufb10 Ppp1r3c Comt Itih4 Adi1 Nlgn2 Tmem176a Dusp7 Nit2 Orm1
Cyp2a2 Btg2 Slc2a2 Nherf1 F10 Pnp Stradb Gk Tram1 Aadat Phb2 Nr0b2 Fah Echs1 Tcp1 Ctbp1 Sert1 Tpt1 Ap2m1 Zfp36 Cyp2c6 Pcbp1 Perp Tcea3 Ndel1
R3hdm2 Glod5 Ehhadh Enc1 Ca3 Oas1k Rad23b Ctsc Shmt2 Rab38 Hp Arf5 Gck Slc22a18 Reep6 Vkorc1 Cxcl10 Os9 Jun Ahcy Akr1c14 Irf7 Acta2 Fasn Ergic1
Snx3 C2 Pgam1 Il1rap Atp5mc2 Myh9 Lyplal1 Slc39a8 Ninj1 Serpina3c Avpr1a Cltc Nfib Abhd14b Cth Cyp1a2 Ebp Ephx1 Cyp3a23-3a1 Mif C4bpa Ece1 Prdx1 Clcn1 Serping1
Pon2 Cd74 Akap4 Fads1 Gsap Cfi Agt Smim14 Ncln Nploc4 Acox1 Slco2b1 Acsl1 Cdo1 C3 G6pc1 Nqo1 Tacr1 Psmd2 Rnf10 Helz2 Atf3 Canx Slc31a1 Cpeb4
Cyp2c22 Aldh3a2 Vmp1 Pmvk Lamtor1 Mdh2 Slc27a2 Pgrmc1 Rdh16 Tsen34 Zfp36l1 Fth1 Plbd2 Smpd1 RGD1565157 Mpst Sult1a1 Ldlr Decr1 Dstn Acads Maob Atp5f1c Acox2 Cd14
Rhoa Serpina11 Hadhb Cdh1 Tmem14c Cox5a SULT1C1 Pecr Rnf5 C1qbp Dpyd UGT1A6 Scarb1 Pgm1 Ldha Pon1 Mst1 Irf2bpl Enpp3 Slc10a1 Serp1 Emc10 Apoa5 Lrp1 Pgk1
Chka Ccl22 Slc25a3 Rbm8a Rfk Hand1 Hsd17b12 Dhtkd1 Fads2 Hibadh Ces1c Alad Pgrmc2 Micos10 Kdelr1 LOC100910973 Bcap31 Tat Ephx2 LOC120102456 Ak4 Me1 Nedd4 Nsdhl Napa
Rpl29 Pttg1ip Clu Atp1b1 Acp2 Pigr Cyp1a1 Gabarap Aldh6a1 Clpx Trim5 Itgb1 Akr1d1 Sumo3 Hrg Pabir1 Usp18 Tm4sf4 Hmgcr Pck1 Adtrp Cyp3a18 Prodh1 Ppp2r1b Rnase4
Fmo5 Phlda3 Nudt4 Apoa2 Copa Selenbp1 Slc38a2 Plg Cebpa Cyb5a Sgta Apoc1 Hmgcs1 Tmbim6 LOC302085 Hmga2

Down-regulated or lower (309):
Nptxr, Mgmt, Acsl4, Alcam, Pemt, Sdhd, Lmbrd1, Rnaset2, Rps20, Acadl, Ndufv2, Psma6, Pah, Ube2v2, Sar1b, Serpina3n, Cideb, Nap1l4, Cdc42, Wbp1l, Mrps33, Rpsa, G0s2, Ciao2a, Mcee,
Pitpnb, Rpl39, C5h1orf210, Vps29, Tmem205, Nr1i2, HSD3B, Rarres2, Nt5e, Cp, Faap24, Mgst1, Acadvl, Txn1, Isca2, Fabp1, Grpel1, Alas2, Kcna2, Mat2b, Cpn1, Ndufb8, Ldhal1, Tmem50a, Polr2i,
Sds, Khk, Cnot8, Churc1, Acaa2, Ltap1, Sult2a1, Gnpnat1, Mrps25, Zfand6, Sult1e1, Uqcrh, Mrps24, Atp5mc3, Ibsp, Slc66a2, Lamtor4, LOC679725, Jade1, Eif2s2, Ran, Selenop, Stac3, Tln2, Pgap6,
Sptbn1, Rpl21, Mrps14, Bola1, Wdr12, Spp2, Rpl12, Sephs2, Dohh, Babam2, Hal, Apoa1, Sdhb, Psme1, Ethe1, Ddc, Dusp11, Gnb1, Creg1, Mrpl16, Uqcc2, Gnmt, Hspb3, Naxd, Apcs,
Ttc1, Rps3a, Amfr, Bsg, Mrpl15, Trir, Eif2s1, Mtarc1, Apoe, Fkbp11, Puf60, Lman1, Washc3, Btf3, Rps6, Osgin1, Rps17, Serpina10, Cops6, Mrpl52, Serpind1, Cpb2, Mrps23, Atp6v1c1, Gne,
Rida, Dlc1, Agxt2, C1h11orf98, Bckdhb, Pacc1, Ndufb7, Gsta3, Selenoh, Ypel3, Ang, Ugp2, Ldhd, Lage3, Emc3, Manf, Erlin1, Mat1a, Smad5, Eef1b2, Sparc, Cox7b, Rbbp7, Nit1, Idi1,
Rps11, Tmpo, Uox, Hsd17b2, Timm10, Pfdn5, Rcl1, Fbp1, St3gal6, Adra2b, Mrpl28, Cela1, Cox7a2l, Herpud1, Rpl35a, Pxmp4, Katnbl1, Yipf1, Yipf5, Gemin6, Dus1l, Map2k5, A2m, Ndufa5, Hao2,
Farsb, Cstb, Macrod1, Capn15, Naxe, C18h18orf32, LOC120101643, Uxt, Mrps5, Pkp2, Atp6v1h, Atp5mf, Anapc11, Rpl32, Tarbp2, Mrps35, Mrpl32, Tmem256, Npc2, Wfdc2, Fgb, Dnajc15, Bkgd, Rab29, Eif5,
Pdia5, Hspe1, Cops9, Trappc5, Gsta2, Rps19, Cdc50a, Psmb3, Gc, Bnip3l, Ndufs7, Cog2, Bud31, Rdh7, Cpq, Selenow, Mrps7, Polr2g, Npm1, Dcxr, Rbis, Uqcrc2, Mpc1, C9, Rpl23,
Pts, Serpina3m, Prdx4, Prodh2, Rnls, Tmem11, Tmem223, Mrpl18, Snw1, Pigu, Stat2, Grhpr, Immt, Srd5a1, Pdia3, Pbld1, Cdv3l1, Mrfap1, Cd302, Ftcd, Fetub, Fh, Bri3, Prkd3, Atp5f1a,
Ppa1, Tsc22d1, Hikeshi, Psma4, Spon2, Nrep, Ubl4a, Cyp3a9, Lias, Fahd2a, Tbca, Bcas2, Prph, Aifm1, Fam98a, Cyp7a1, Rrp7a, Gls2, Ugt2b15, Polg2, Kmo, Adora3, Scrn2, Pdcd6ip, Cmbl,
As3mt, Tmem126a, Selenof, Fcna, Rps10, Baat, Gadd45gip1, Dpys, Scp2, Nsun2, Hspa5, Nedd8, Urah, Etf1, Pklr, Gdf15, Mrpl9, Asic3, Mbl1, Pfkfb1, Hacl1, Pole4, Iah1, Fbxo9, Hspa8,
Acy1, Glyatl2, Nme2, Gbe1, Use1, Mtarc2, Mgat4b, Retsat, Yrdc
